BRD-K69389910
Homo sapiens, Harmonizome dataset LINCS L1000 CMAP Chemical Perturbation Consensus Signatures

Set type: small molecule perturbation
Association: gene-small molecule associations by differential expression of gene following small molecule perturbation
Measurement: gene expression by L1000 assay

Increased expression (203):
FBXL5, BUB1B, RAN, SLC25A24, CBX1, ARFIP1, MTREX, TRPS1, PSMD5, PSMC6, MBD4, PLAAT1, ZNF280B, WLS, DUSP21, RAP1A, BCHE, ARSJ, RO60, ZBED5, SERBP1, MMP19, ACTL6A, IL21, FGF5,
PLPPR1, ZSCAN9, PRKAR1A, ATP5PB, BTN2A1, AMIGO2, HADHB, ANO1, AZF1, DEK, HABP2, GRB14, HMGN4, MAPK9, FAM66D, PPP1CB, LIN7C, ACTR3, RALYL, COLEC10, CYP3A7, HSBP1, GRIK2, NAA11, ATP13A3,
PHOX2A, NEMF, BZW1, EIF4A2, PRKD1, GNG12, ARNT2, PDCD10, TMEM248, P2RY10, CAMSAP2, ASPH, CYP39A1, ACAP2, ATP10D, PTH2R, ZNF415, SDHC, PAFAH1B1, SELENOF, CLEC4M, PSMB1, MBTPS1, NDUFB5, ADAM9,
CETP, PLAGL1, IFI16, PSMA2, CETN3, ZNF778, OPCML, API5, GABRR1, CCT6A, SIRPG, PTPN12, NIT1, IL13RA2, ZXDC, CPT1A, ELK4, ZNF204P, NR0B1, KLHDC2, NABP1, PAK2, PAM, PTPRF, CSAD,
CCDC90B, ERBIN, PON1, SNX13, ROCK1, RBM4, ZNF214, NXF2, HNRNPH1, CDC5L, GMNN, SRP9, VAMP4, SEC24D, F8, MTMR8, AP5M1, ALAS1, ZFP36, ST3GAL1, IBTK, CAPZA2, SLC35A1, RNF7, HIPK1,
ASCC3, TRIM45, RASL12, NEK7, ACOT13, NOAZFP, EIF3M, HPS5, SPG7, CLSPN, ZNF287, ATRN, ZFP37, SCUBE3, COPS4, TBC1D9, USP10, SUN1, PIAS3, ABCG1, STAM2, MAPK1IP1L, MPHOSPH6, SLC36A1, DYNLT1,
NUP153, CIAO2B, RAD21, STXBP5L, CLEC4E, APOBEC3C, IMMT, ZNF141, MMP16, ZNF83, IL27RA, TMEM156, TPD52L1, TNNI3K, CNIH1, SCAMP1, PPP1R8, SCAF8, ADAMTS6, VTCN1, TAF7, SEC24B, MOB4, DUSP12, SMCHD1,
IVNS1ABP, CAPRIN1, KLHL12, TMEM14B, MCM2, LARP7, RIT2, ST8SIA5, GGA3, TBCB, HS3ST1, CMPK1, TNFRSF8, PRAME, GBP2, KANK2, RCOR1, TOR1AIP1, ITGA10, SPTSSA, GPR17, MFN1, EZH2, PFDN2, PDZRN3,
CLEC2D, ANKS1A, NDUFV2

Decreased expression (240):
PYCR1 DGCR5 BBLN LETM1 SLC68A1 CAPN9 REEP4 HPS1 AURKAIP1 MMP17 ENDOG TMEM115 TUBB4B BIN3 UBTD1 CTNNBL1 CENPO MIPEP MED9 H1-0 MX2 PLA2G10 RASSF1 SHARPIN INTS11
SIL1 FAM53B RPS28 ANKRD28 DPM2 HS1BP3 CCDC85C AVPI1 PSPC1 GPR32 LAS1L R3HCC1 GLB1L2 UGT2A3 PRKCZ ATOH1 DRD4 SSNA1 CHPF USP19 PIGQ MAP2K2 ABCA2 ITPKA KCNK12
PNMA2 FAM174C SMPD2 REXO4 SCLY RPL36 IFIT3 ZNF771 HEYL KXD1 ATP1A3 ARHGEF10 SNCA CNP KCNQ3 DUS1L GTF3A IMPDH2 OAS1 TRAIP SGTA F11R FLT4 FZD4 CHRNA1
WNT8B NCAPH2 AMH VWA5A CHRNA10 NKX2-8 FLAD1 P3H3 URB2 SLC38A12 NPRL2 MAST4 RNF123 ABHD8 ACTR5 FBRS SEMA3F TLE6 ACSM1 TRMT61A PRDM11 RUNX1 TTC27 PTDSS2 KDM5A
NYX SDF4 YJU2 ASAH1 DRG2 SLC6A13 ALOX15B DDN RABAC1 UROS SLC66A2 VILL CACTIN HLA-G PRLR PSD FKBP11 RNF208 ABHD14A MTG1 PLEKHJ1 MAN1B1 PARP6 FSD1 ASMTL
BCL2L11 MATN4 RUVBL2 SPAM1 TIMM44 TAPBPL CGB3 GNB2 IP6K1 RFX2 ATP2B3 TUBB3 NDUFS7 GDPD5 TMED3 SLC52A2 SPTBN4 GM2A ZNF444 EIF2D ATP5F1D APC2 APEH KIF20B ZNF197
MAPK4 PRKCG CAPN11 DBP CDH6 JTB ABHD17A RHOBTB2 ANO10 CEP162 PDGFD AAR2 MADCAM1 RHBDD3 GDF2 ZNF358 TMEM160 IRF2BP1 SULT4A1 BOK TXN2 NMRK2 GATA3 GPX4 MAPK3
DNAJB2 BSG SLC25A37 CRLF1 LTK COX15 XPO4 HHIPL2 MLF2 CLTB ZMAT4 TCF15 POP7 OSGIN1 DCAKD ICAM4 ACBD4 HACL2 DENND3 AKAP8L KCNIP2 MMP28 SKP2 BST2 SLC16A3
KCNQ2 EPHA4 DOLPP1 CROCC PTCRA SIGLEC5 NCLN TBC1D22A PIP5K1B POLA1 GCAT KCNMB4 MVK CHRNB2 BRSK2 CLN6 C2CD2 PPP2R2D TPPP NUDT18 GMPPA ABCG4 PCYT2 PRR5 H1-10
GLA MAZ TEX264 TMEM59L DNAJC4 PKIG ABCB1 PARP12 LHPP DAPK3 TYRP1 RPL13A COMMD4 PTTG1IP METTL2B
